Organism: Homo sapiens
Source: Enrichr library Sciplex Drug Perturbation Signatures 2025
Set type: genes differentially expressed after treatment with a drug or compound
Resource: https://jaspar.elixir.no/

Up-regulated or higher (497):
SLC39A6, UBE2K, MRRF, PTPN3, ERBIN, ECHDC1, SPIDR, TUBB4B, CLASP1, CLTC, DCDC2, MAPK6, HNRNPAB, TRIM24, ARL15, CSDE1, SHARPIN, ASAP1, CTSD, LAGE3, PRKCZ, CAMSAP2, CHAF1A, MYBL2, GTF3A,
CGN, ATRX, SURF4, KMT2C, TOB2, PTK7, SKA2, OTUD7B, KMT5A, TCP1, SHANK2, SPSB1, PRPF40A, MAN2A1, MZT2A, STRBP, RPL15, USP32, KATNIP, COX15, ZBTB11, CENPB, NLK, THSD4, ANO6,
LPP, KRT19, GAPDH, NOP58, DDX42, TUBA1B, PRRC2B, EEF1A2, DHTKD1, XBP1, APPBP2, NOLC1, FAM133B, SGCG, PSMD6, TAOK3, KARS1, MAGT1, PIF1, TOMM6, ZNF480, KANTR, DHX40, CTSH, NSD2,
CCT5, MUSK, ARPC1B, TYK2, PSMA5, SLC35D4, ENDOD1, DDX6, ECPAS, SSR4, YEATS2, PDZRN3, TMED10, CORO1B, TMEM267, ST3GAL1, ZNF586, KPNB1, DHX15, PDE8A, HM13, RBM3, SLC25A13, METTL2A, SYNPO2,
SDHB, EIF3I, UBAP2, RAD23B, SEPTIN9, PDS5B, SAP30BP, PPP3CA, BRI3BP, INO80, SLC37A1, HSP90AA1, CALCR, IQCB1, DGKH, CEP95, SERBP1, MSI2, TFDP1, CYB561, PSMD1, RNASEH1, CDR2, SCFD1, PLCB4,
ZYG11B, OCLN, DFFA, PAWR, VAV2, ZNF652, FBXW11, DTNA, CENPP, NOL11, WNK1, RAB11FIP1, CAPZA1, ESYT1, MAX, TUBD1, BSG, MBOAT7, PCBD2, UBE2G1, HMGB1, LEO1, MACROD1, TOB1, DIAPH1,
RPS9, ATP13A2, RPSA, TBC1D31, THADA, EIF4G2, UBE4A, FAM91A1, GNB2, MTHFD1, CLDN3, VPS72, DPYD, CENPF, CCZ1B, ELAPOR1, ZNF644, RSRC1, PCYOX1, ATXN10, TRIM33, SIPA1L1, EMP2, CCND1, GNPDA1,
ATXN1, ASAP2, RBPMS, EIF5AL1, GRSF1, FLNA, BTBD7, ILF3, SVIL, RPL23A, IQCE, LIN52, DOCK1, RPL6, ARF1, HRNR, TOP2A, DGKE, CLSTN1, MAD1L1, RPN1, UBE3C, DDI2, MAVS, PUM3,
WWC1, UBL4A, DNAJC8, SMIM44, KALRN, CAMSAP1, ZNRF1, ROCK2, ANXA7, EPRS1, FAM120AOS, ARB2A, UVRAG, SLC12A2, ANKRD11, DCAF5, TRAP1, COPG1, CREBBP, CALM1, MDM4, SLC6A4, ZDHHC9, PTP4A2, NSD1,
ELP4, SMG1, RTN4, PDSS1, GAN, YWHAB, MACF1, ZNF710, ARRDC1, XXYLT1, RSL24D1, P4HB, LARS1, EMC10, EIF4G1, RAB3GAP2, EIF4EBP2, PSMD8, SETX, SNX6, CAMKMT, PHPT1, SCAF8, RPS17, NAP1L4,
BMPR2, WDR33, NHP2, UBE2E2, RPL4, STX6, GALNT2, LIMS1, DENND1A, PSD3, U2SURP, ISG20L2, BIRC6, TDG, SLC52A2, ARID1B, TEAD1, THBS1, XPO4, SUSD4, BRD3, DARS1, SET, SRFBP1, ASXL2,
PAPSS2, MICAL3, TMEM120B, RPL8, STIP1, GSE1, EIF3A, SRP72, RPLP1, CAPN1, BMP7, PRSS23, RPL34, TASOR2, CAMK1D, CTTN, EXT1, EIF5B, CAPZB, THOC7, BASP1, CHST15, ELP2, KRT80, ANKIB1,
ODR4, SPRED2, KIF16B, SLC75A1, SETD1B, RAB14, UHMK1, PMM2, MTPN, CHD1L, SCARB2, SAMD1, UBR5, RABL6, RPL5, DPP8, MARK2, ATP8B1, RNF130, HNRNPA2B1, ZKSCAN1, KRT8, AGO2, RPS3, TAF3,
MRPL13, DOCK5, EVL, PSMD2, EZR, GALNT6, GDI2, RPL32, MELK, TOM1L2, YWHAH, SMARCC1, HSPA8, SMARCA4, STC1, IARS2, FAR1, TRAM2, GNB1, CD81, HNRNPD, SPTBN1, SFTPA2, TAOK1, PTMA,
FBXW4, ZRANB3, ZNF146, HLA-E, FAF2, RASEF, SYT12, COX7C, ANP32B, ZDHHC20, MAP4, RPS13, SDC4, TIAM1, HS2ST1, PIBF1, FAM20B, FARS2, PACS2, EIF3M, RPS19, PHF20, CENPX, MED14, UTP20,
CTBP2, DNM2, SLC3A2, LRPPRC, HTATSF1, RPLP0, CXXC5, PRKDC, UQCRC2, RHOBTB3, ITCH, FOXA1, MAST4, MTA3, BRD4, BABAM2, ATG7, TET3, CUEDC1, H2AZ1, MAPK14, CCNI, VWA8, GPC6, MAP4K3,
ZFP36L1, DEK, CENPO, VTI1A, RPL7L1, RPS6, CFAP97D1, RPS20, RPL30, ZNF148, RBL1, MACROH2A1, NHERF1, ITGA2, PRR11, ENO1, POTEF, RPL29, ADRM1, CRYBG1, LARP4, PLXNA4, ZNF217, MKI67, ATP6AP1,
ATP5MF, MTDH, DDX27, SMG6, ZZEF1, SRPK2, GTF2F2, SYMPK, PSME4, BRCA2, PTPRF, STC2, TUBA1C, ELL, LRRFIP1, SLC9A7, LARP1, CPA6, CA12, CDH15, ACAP2, SUMF2, HSP90B1, MYCBP2, UBE2I,
PATJ, GMDS, OLA1, ACTG1, SLC4A7, AUTS2, JMJD1C, BZW2, CALR, NAA25, RPS16, ACTN1, CBFA2T3, GK5, PHGDH, REV1, TRIO, ZDHHC12, TNPO2, PTPRE, MSH2, MRTFA, NHS, CCNY, BAZ1A,
CEP15, YWHAQ, CERCAM, GSPT1, LRIF1, PKM, WDR59, ABCC3, CMIP, MRPS18B, RPL19, PRRC2C, ATP9A, COX6A1, SEPTIN7, EIF3B, NCAPG2, IARS1, MZT2B, RAB35, SFXN5, PABPC1

Down-regulated or lower (497):
SPG11 PPP2R2A TFDP2 RXRA KAZN RPL37 THRB USP34 NIBAN2 GON4L IFI6 CLINT1 NRDC GIPC1 GATA3 CEMIP2 RMND5B TPM3 ADCY1 DNMBP PARK7 TOR1AIP2 PLXDC2 ABCA12 SLC4A10
MAP3K2 USP9X RIN2 CNKSR3 NSMAF ARMH3 TOGARAM1 GID8 TFAP2C NCAM2 SMYD3 MYL6 RECQL5 GRHL2 ITGAV CLIC4 RGS6 EXOC6B TAB2 MIDEAS FAF1 TBCA NEDD9 TPR AP2B1
MBTD1 HS6ST1 PARD3 FZR1 TMCC1 SLC38A2 SLC25A2 ZNFX1 TMTC2 MACROD2 NVL UBN1 GALNT11 FUS RBMS1 AK1 ANAPC16 MYADM PIP4K2A LIMA1 KIAA1958 PPP2R5C SLC24A3 STX16 SCUBE2
PRKAR1B PTGES2 MAP7 MYBL1 SYNE2 HLCS SLC6A14 PLEKHA5 PPP1R12B TET2 OGA MAPK1 MAML3 FGD4 CWF19L1 EZH2 NR1H2 RABGAP1L PPM1L IFI27 SIL1 CHD1 MAP3K1 TNRC6B WWP1
DHX9 CAMK2G VOPP1 STK24 TTC3 DSPP USP25 TLK1 IGF1R RC3H1 STAU1 CD9 ATF6 KRT18 AREG SCAF11 SASH1 PCBP3 PRKCE NAALADL2 SSH2 SPINT2 GPR107 HDGFL3 ENPEP
HACD2 PLEKHA6 ERBB4 ZRANB1 LRBA SEMA3C SMARCC2 FGF13 LRSAM1 EDF1 AFF4 GREB1L NEDD4 NDUFS1 DNAJC22 RNFT1 KDM6A VMP1 TMEM150C RBM39 MTSS1 ST13 ZMYND8 PGR FOCAD
DMXL1 GSN PDS5A HECTD4 TRUB2 SYCP2 MPP7 UTP14C HIF1A NECAB1 MAP4K5 E2F3 MROH1 RDX UPF2 SMIM14 SETD5 LTAP1 SIPA1L3 RTF1 FIGN LDLRAD3 SLC2A10 INTS6 DNASE1L1
RC3H2 ADAR FOXP1 CACNG4 NEDD1 EID1 XRCC4 VAV3 DEPTOR RNF10 BAZ2A GTF2IRD2B NBAS PTGES3 MIS18BP1 FXYD3 THUMPD1 JMY RAB31 AKAP13 FAM120A MAPK9 SERINC1 SLC38A1 TBC1D23
CHD9 BCAS4 MLLT3 CEP350 FAM222B PRLR SRP54 RMND1 PNKD MCM8 UTRN CELSR2 XIAP CALM2 SAMD12 ZNF703 BPTF RNF213 PPP6R3 PKP4 CEP89 IVD SHISA9 FMN1 S100A11
LURAP1L INPP4B HSDL2 DSCAM RIPOR3 SKIC3 ZMYM2 SLX4IP SIDT1 HS3ST3A1 HMBOX1 HAT1 ADGRV1 TTF2 PPM1D RGS12 CUX1 RPS21 PPP1R13B ESRP1 SMARCA2 SPTSSB UBE2D2 ATXN7L1 ARID1A
TAF13 EIF2AK1 ZSWIM5 ZFAND3 LMBR1 IGSF3 ATAD1 EPHA6 LUC7L SYT1 ZNF207 PHF21A SP100 DDTL PAIP2 NUMA1 CRTC3 NRIP1 LSM14A ANKRD17 PARD6B OSBPL8 TRPS1 EIF2AK2 MYSM1
PITPNB ARMC9 VEZT TSC22D2 BRIP1 EPHA7 TMEM64 PACSIN2 FGF12 MXD4 ABHD2 SPTAN1 NPAS3 MKLN1 RNASE3 H2BC5 NSMCE2 POC1B WRN DST DYRK1A SMAD3 ALCAM ZC3HAV1 CDC42
CYP1B1 TMPRSS4 AKAP10 NMD3 LCMT1 LRMDA PCLO PIK3R1 PDCD4 LDLRAD4 ABCC1 ELOF1 PPM1H KDM5B MICU1 DUSP16 HDLBP CCDC170 RORA GALNT3 FAM13B PRUNE1 SMURF2 ZNF654 CHD6
ITPRID2 XPO1 PSMB1 NCOR1 FOXK1 PAN3 FRYL HUWE1 AFF1 MECP2 CCDC125 VPS13B PIK3C2A RPL18 VPS13A CCSER1 PMEPA1 GNAI3 FDPS PTPRK EXOC4 PCED1B CUL5 HSPB1 SULF2
TSTD1 GTF2IRD1 GRN CERT1 GNAI2 SDK1 BTAF1 ANKS1B ZHX2 PSEN1 ADIPOR2 IGFBP5 FOXN3 PDE7A WIPI2 UGDH TBC1D9 RHOC CFDP1 WASL CYRIB PRKAG2 RPS15 PLEKHB2 ZNF609
KIAA0319L BCAS1 GFRA1 H3-3B TRIM27 TXNIP RNF4 FAXDC2 SIAH2 PHF3 PGM2L1 KYNU CRTC1 UBE2H HIPK3 RBM6 ARIH1 FNBP1 NDUFS8 ZNF518A VPS41 ACTN4 GNAQ ELOVL6 JAK2
TCF7L2 ANO10 NECTIN2 HEATR5B SLC19A2 ADAT1 AGR2 TNRC18 NRCAM SOS2 SGMS1 LARGE1 COX6C BAZ2B TFF1 PCDH7 SNX29 ANKFY1 KIAA1549 USP48 TNKS2 SEZ6L2 ZNF292 SRP14 SLC35E1
TRIM37 RTN3 DAAM1 SCD HS6ST3 MMS19 SCAPER CLSPN KIF23 HECW2 ATP2A2 SFXN2 UBE2B PIK3R3 CLEC16A DIDO1 PIAS1 TMBIM6 PUM1 USO1 NIPBL USP3 RPL35A ABCC5 BRWD1
MON2 CASP6 LUC7L3 TAC4 CUTA CLU COBL BBS9 RSBN1 BCAS3 EEF2 TFF3 MUC16 ATOSA CTNND2 GLI3 SKAP2 NXNL2 SACK1B SRGAP1 LGR4 TBC1D2B CDC50A ERG28 SHTN1
PLEKHA7 RTF2 SLC25A24 CCDC47 CASK DPM1 RUFY2 AKAP9 FAM168A PUM2 BACE1 IQANK1 PCDHB16 ATRNL1 ECI1 RPS24 CRKL MREG HILPDA NR2F2 CUL3 MDM2

Gene list: MCF7 PREDNISONE 1ΜM 24H
